# REL

Organism: Homo sapiens
Source: Harmonizome dataset CM4AI KOLF21J CRISPRi Gene Perturbation Atlas
Set type: gene perturbation
Association: gene-gene perturbation associations by differential expression of gene A following perturbation of gene B
Measurement: gene expression by RNA-seq

v-rel avian reticuloendotheliosis viral oncogene homolog. This gene encodes a protein that belongs to the Rel homology domain/immunoglobulin-like fold, plexin, transcription factor (RHD/IPT) family. Members of this family regulate genes involved in apoptosis, inflammation, the immune response, and oncogenic processes. This proto-oncogene plays a role in the survival and proliferation of B lymphocytes. Mutation or amplification of this gene is associated with B-cell lymphomas, including Hodgkin's lymphoma. Single nucleotide polymorphisms in this gene are associated with susceptibility to ulcerative colitis and rheumatoid arthritis. Alternative splicing results in multiple transcript variants encoding different isoforms. [provided by RefSeq, Apr 2014] (NCBI Entrez Gene Database, 5966)

Increased expression (273):
MGAM2, ASB4, IMPG2, ZNF99, DMRT1, DLK1, FPR1, IL1R1, PCDHB9, IZUMO4, GLT6D1, PTPRH, EPX, TRIM73, MOG, CCNI2, PLVAP, C16orf54, GALNT5, NOD2, SLC9C2, H1-6, KLLN, ITIH2, SSMEM1,
TUBB8, OR52E8, SULT1A4, MYOM2, TNNI2, SOX18, SSTR3, PAX6, UCN2, SH2D6, PAX9, NRAP, OTUD6A, SPHK1, MYH2, THEMIS, CYP4A22, SPDEF, HIGD1C, CD34, PRG2, TMEM52B, PTGS1, ANKK1, FAM221B,
THRSP, TRPV6, CACNG1, SPINT4, MS4A15, SLC28A3, ACVRL1, OCSTAMP, OR6B1, SPATA31H1, FMOD, IFIT1B, ZNF705D, F5, OPN4, PTH, PGLYRP2, CNTFR, CCR8, SPEM1, MCHR2, WASL-DT, ANKRD42-DT, SPMIP3, C20orf204,
SMIM43, SMIM35, CFAP107, BNIP5, GBP6, GJD4, RASAL3, HHEX, FAM153A, P2RY6, GJA9, FAM187B, CARD18, CDH5, ASPDH, CABP4, DNMT3L, RLBP1, TPTE, IL5, OR8D4, ZSWIM2, CLEC3A, PTGDR2, TUBA3E,
CFAP99, ARL5C, CD163, CD226, VAX1, ANKRD13B, UGT2B10, AGR3, TMEM207, SLC6A13, COX6A2, PAQR6, CIMIP2B, PCDHGA2, CLCA1, NUPR1, APOL1, MKRN3, BPI, CPO, GAL3ST2, PLA2G4D, CHRFAM7A, KCNK7, GAGE10,
TSPAN32, ERICH4, CSTA, CTAGE9, PRSS55, NANOGNB, IL13, ZNF596, MYADML2, TYR, TTC24, GOLGA8H, KCNK16, FOXS1, DMRTB1, SLC36A3, CHST5, NLRP11, MAGEC3, SDSL, LGALS14, KLK7, AGBL4, PSMA8, SLC34A3,
ZC3H11D, APOC4, PRR35, GFRAL, OTOP3, TGM1, OR4D2, CCDC178, PRSS50, CRACDL, TMOD1, RASSF10, NELL1, KCTD19, GFUS, PNPT1, PDE4A, TMCO4, SUSD3, KCTD2, CSAD, BMERB1, NDC1, TM6SF2, KLHL3,
ZNF45, PRDX1, TTPA, CCT2, NAALADL1, PSME1, ARGLU1, KALRN, CAMK1D, BCAP31, FLT3LG, CYBC1, PIF1, SLC37A2, HKDC1, INHA, RAD51AP2, GPR171, ADRB2, TENT5C, THSD1, SPNS2, MPP4, NOP58, RPL13,
TMX2, SPDYE6, CCT7, ARIH2, RBP7, ISCU, RPS13, TMEM260, DFFA, SRM, MRPL3, ATOSB, TREH, TNFSF9, SUN3, TRAF4, ZCCHC10, PYM1, KLKB1, POLR2M, MAZ, ENTPD1, PPP1R12B, FAM3A, SLC10A3,
ALAS1, NSMAF, NPIPA6, CTNNA2, PLCD4, MOCS3, IFT140, SLC7A1, RPIA, KLF7, DENND4B, NME8, MYRF, ENDOG, PI4KB, RSRP1, MYOZ1, CFL1, TMEM233, ZDHHC19, LDAF1, RARS1, ZNF836, SCN5A, PTMS,
LRRC37A3, HSH2D, ZNF696, PRRT2, PLEKHG2, PPIB, MND1, IST1, ZNF875, MTO1, RAB35, RFTN1, SPRED3, RPS5, QRICH1, HECTD4, CNPY2, ERBB4, ZNF629, ZRANB3, DCTPP1, CLN8, ITGA9

Decreased expression (124):
WAS, TEX46, ABCA12, UBN2, PCDHB13, PTX3, PRSS27, BTBD16, RAB7B, PARVG, TMEM215, DYSF, RNF222, SOST, RORC, ERMN, TBX22, SAMD15, ENPP6, ADGRE3, GLUD2, CRLF2, TINCR, MAG, CLIP4,
CALCA, TACSTD2, OR2A7, TLR5, S100B, APOB, AQP4, ESPNL, TMEM31, RTBDN, NOX3, MAJIN, TP63, NECTIN4, PAGE4, ZNF541, CATIP, CCDC170, NCCRP1, CEND1, CCDC68, PCDHA9, FBXL18, LARS1, SCYL3,
SEC16A, ZDHHC11B, FBXL7, INHBE, CNDP2, EPHA2, DENND4A, FAM20A, TMX1, FBN1, KPNA6, SEC14L5, DRD3, ERP44, PDE7A, DCHS1, RUFY3, IRS1, KLC4, EID2B, SHF, CPZ, KCNJ2, EHBP1, PTRH1,
NOTO, NICN1, DENND2C, ZNFX1, DARS2, SPTBN1, C1orf202, OR2A14, POU3F4, PADI4, CBFA2T3, PROCR, ZNF473, PDF, SIMC1, TSPAN11, WDFY2, ZNF148, RFX3, RUFY2, IFIH1, TRPC6, DDX4, BLOC1S5, SLC16A13,
AFF1, SORL1, CD320, ZNF784, STAT6, DDIT4L, DDX59, TM7SF2, NT5C, RGMA, NUCB2, MYRFL, PRKRA, SYNGR3, DCPS, OLFML2B, INPP5A, RPS6KA6, TRNT1, NAV1, CNOT1, CC2D1A, CYP3A5, DPF1
